Set: CRCGN014_HEPG2_3H:B13
Species: Homo sapiens
Database: Harmonizome dataset Carcinogenome Chemical Perturbation Carcinogenicity Signatures
Description: p-anisidine.hcl 39.4 um perturbation at 3 h in HEPG2 (Carcinogenome)
Set type: small molecule perturbation
Association: gene-small molecule perturbation associations by differential expression of gene following small molecule perturbation
Measurement: gene expression by L1000 assay

Increased expression (38):
MAP7, CCDC92, ABCC5, DHX29, MSRA, UBQLN2, CIAO3, GPER1, P4HTM, EAPP, ATP11B, CYCS, DYRK3, NOSIP, XPNPEP1, EVL, VAV3, CCNH, KIF5C, DNAJB2, RPP38, TIMM22, IDE, IQGAP1, DNMT3A,
ARHGEF18, PSMB8, LAP3, ZNF589, RBKS, PRPSAP2, TNIP1, TIMM17B, SERPINI1, PLEKHA1, UPF2, CIDEB, SREBF1

Decreased expression (67):
- ZNF586 (zinc finger protein 586)
- MRPS2 (mitochondrial ribosomal protein S2)
- IARS2 (isoleucyl-tRNA synthetase 2, mitochondrial)
- PLK1 (polo like kinase 1)
- HSD17B11 (hydroxysteroid 17-beta dehydrogenase 11)
- CDC20 (cell division cycle 20)
- PCNA (proliferating cell nuclear antigen)
- TARBP1 (tRNA guanosine 2 -O-methyltransferase TARBP1)
- PCCB (propionyl-CoA carboxylase subunit beta)
- ADI1 (acireductone dioxygenase 1)
- COG2 (component of oligomeric golgi complex 2)
- RPS4Y1 (ribosomal protein S4 Y-linked 1)
- CCNB2 (cyclin B2)
- LDHD (lactate dehydrogenase D)
- FGFR4 (fibroblast growth factor receptor 4)
- TLR4 (toll like receptor 4)
- TM9SF3 (transmembrane 9 superfamily member 3)
- CSK (C-terminal Src kinase)
- PYCR1 (pyrroline-5-carboxylate reductase 1)
- OXA1L (OXA1L mitochondrial inner membrane insertase)
- HMGCS1 (3-hydroxy-3-methylglutaryl-CoA synthase 1)
- TBX4 (T-box transcription factor 4)
- CIAPIN1 (cytokine induced apoptosis inhibitor 1)
- ZBP1 (Z-DNA binding protein 1)
- ZNF134 (zinc finger protein 134)
- TCF15 (transcription factor 15)
- CD226 (CD226 molecule)
- MYOG (myogenin)
- CENPO (centromere protein O)
- STAMBP (STAM binding protein)
- ZNF324B (zinc finger protein 324B)
- FBXO22 (F-box protein 22)
- UBE2S (ubiquitin conjugating enzyme E2 S)
- ZNF646 (zinc finger protein 646)
- URM1 (ubiquitin related modifier 1)
- SPINT4 (serine peptidase inhibitor, Kunitz type 4)
- ROM1 (retinal outer segment membrane protein 1)
- ST8SIA1 (ST8 alpha-N-acetyl-neuraminide alpha-2,8-sialyltransferase 1)
- RPAIN (RPA interacting protein)
- PKIG (cAMP-dependent protein kinase inhibitor gamma)
- SNAPC2 (small nuclear RNA activating complex polypeptide 2)
- SVEP1 (sushi, von Willebrand factor type A, EGF and pentraxin domain containing 1)
- GAS2 (growth arrest specific 2)
- PIWIL1 (piwi like RNA-mediated gene silencing 1)
- SLC9A5 (solute carrier family 9 member A5)
- SCN7A (sodium voltage-gated channel alpha subunit 7)
- ZNF304 (zinc finger protein 304)
- EGF (epidermal growth factor)
- DAPK1 (death associated protein kinase 1)
- CR2 (complement C3d receptor 2)
- ZNF551 (zinc finger protein 551)
- ZNF234 (zinc finger protein 234)
- PROS1 (protein S)
- CASS4 (Cas scaffold protein family member 4)
- PTGFR (prostaglandin F receptor)
- VEGFC (vascular endothelial growth factor C)
- ATF7 (activating transcription factor 7)
- ZNF329 (zinc finger protein 329)
- PRDM8 (PR/SET domain 8)
- ZNF574 (zinc finger protein 574)
- RIN1 (Ras and Rab interactor 1)
- PAFAH1B2 (platelet activating factor acetylhydrolase 1b catalytic subunit 2)
- WNT5B (Wnt family member 5B)
- ABCB9 (ATP binding cassette subfamily B member 9)
- PCDHB1 (protocadherin beta 1)
- ASIC1 (acid sensing ion channel subunit 1)
- VGLL3 (vestigial like family member 3)
